# CPC016 MCF7 24H-api-2-10.0

Organism: Homo sapiens
Source: Enrichr library LINCS L1000 Chem Pert
Set type: genes differentially expressed after treatment with a drug or compound
Resource: https://clue.io/

Up-regulated or higher (119):
ACTL7B, ACTL8, ACVR1B, ADCYAP1, AKR1C3, ALG12, ALG8, AMACR, AOX1, APEH, APOA1, APOBEC3A, APOBR, ARHGEF2, ARID5B, ARPC2, ASCL2, ASIC2, ATP2B1, ATRAID, AVIL, BET1, BGN, BHLHE40, BIRC2,
BLOC1S1, BNC2, CACNG4, CACNG5, CALM1, CAPN10, CAPRIN1, CASKIN2, CCL5, CCR9, CD3E, CD63, CDC20, CDC40, CFH, CHKB, CHRNG, CHST3, CLEC4A, CLN3, CLTB, CTNNAL1, DBH, DCTD, DKK3,
DPM2, DUSP22, DUSP7, EBP, EHMT1, EI24, EP300, EPB41L2, ERAP1, ERGIC3, ESR1, ETV2, FAM135A, FDFT1, FERMT2, FOXC2, FOXI1, FUBP1, FZD3, GAPDH, GATA1, GOLGA1, GPR137, GPR65, GRM1,
GUF1, GZMH, H2BC8, HDAC6, HEMK1, HESX1, HIGD1B, HMX1, HTRA1, ITGA7, ITGB2, JAG2, JPT2, KCND3, KCNJ12, LHCGR, METTL4, MISP, MLEC, NAV2, PLK1, PNP, PPFIBP2, PPIA, PPIL2,
PROS1, PUDP, RAC2, RAD50, RAP1GAP, RELB, SEC22B, SH3BP5, SMC1A, SMNDC1, SPAG7, SYK, TAF1A, TIMCC, TIPARP, TLCD3A, TP53, USP14, UTP14A

Down-regulated or lower (85):
- ABRAXAS2 (abraxas 2, BRISC complex subunit)
- ACOT13 (acyl-CoA thioesterase 13)
- ACTB (actin beta)
- ALOX12 (arachidonate 12-lipoxygenase, 12S type)
- ALOX12B (arachidonate 12-lipoxygenase, 12R type)
- AMD1 (adenosylmethionine decarboxylase 1)
- ANK2 (ankyrin 2)
- ANXA3 (annexin A3)
- APAF1 (apoptotic peptidase activating factor 1)
- APPBP2 (amyloid beta precursor protein binding protein 2)
- ARAP3 (ArfGAP with RhoGAP domain, ankyrin repeat and PH domain 3)
- ARHGDIB (Rho GDP dissociation inhibitor beta)
- ARHGEF40 (Rho guanine nucleotide exchange factor 40)
- ARMC8 (armadillo repeat containing 8)
- ATP6V1D (ATPase H+ transporting V1 subunit D)
- ATP8B4 (ATPase phospholipid transporting 8B4 (putative))
- CASK (calcium/calmodulin dependent serine protein kinase)
- CD86 (CD86 molecule)
- CDC14A (cell division cycle 14A)
- CDKL5 (cyclin dependent kinase like 5)
- CES3 (carboxylesterase 3)
- CLEC5A (C-type lectin domain containing 5A)
- CMA1 (chymase 1)
- COL4A6 (collagen type IV alpha 6 chain)
- COL5A1 (collagen type V alpha 1 chain)
- COL6A1 (collagen type VI alpha 1 chain)
- CREBBP (CREB binding lysine acetyltransferase)
- DAPK3 (death associated protein kinase 3)
- DAXX (death domain associated protein)
- DBN1 (drebrin 1)
- DCAKD (dephospho-CoA kinase domain containing)
- DDR1 (discoidin domain receptor tyrosine kinase 1)
- DLEC1 (DLEC1 cilia and flagella associated protein)
- DUSP3 (dual specificity phosphatase 3)
- EED (embryonic ectoderm development)
- FBXW4P1 (F-box and WD repeat domain containing 4 pseudogene 1)
- FERMT2 (FERM domain containing kindlin 2)
- FGF18 (fibroblast growth factor 18)
- FGFR2 (fibroblast growth factor receptor 2)
- FLJ11292
- FOLH1 (folate hydrolase 1)
- FPGT (fucose-1-phosphate guanylyltransferase)
- FRAT1 (FRAT regulator of Wnt signaling pathway 1)
- FRAT2 (FRAT regulator of Wnt signaling pathway 2)
- FUBP1 (far upstream element binding protein 1)
- FXYD3 (FXYD domain containing ion transport regulator 3)
- GAS7 (growth arrest specific 7)
- GDF2 (growth differentiation factor 2)
- GFI1B (growth factor independent 1B transcriptional repressor)
- GFUS (GDP-L-fucose synthase)
- GK (glycerol kinase)
- GMIP (GEM interacting protein)
- GNAS (GNAS complex locus)
- GPLD1 (glycosylphosphatidylinositol specific phospholipase D1)
- GPX7 (glutathione peroxidase 7)
- GRK3 (G protein-coupled receptor kinase 3)
- GUCA2B (guanylate cyclase activator 2B)
- GUCY1A2 (guanylate cyclase 1 soluble subunit alpha 2)
- H2AC8 (H2A clustered histone 8)
- HAMP (hepcidin antimicrobial peptide)
- HNRNPC (heterogeneous nuclear ribonucleoprotein C)
- HPCAL4 (hippocalcin like 4)
- HUNK (hormonally up-regulated Neu-associated kinase)
- ITGB5 (integrin subunit beta 5)
- JMJD6 (jumonji domain containing 6, arginine demethylase and lysine hydroxylase)
- LAGE3 (L antigen family member 3)
- LSR (lipolysis stimulated lipoprotein receptor)
- MYL9 (myosin light chain 9)
- NENF (neudesin neurotrophic factor)
- NUBP2 (NUBP iron-sulfur cluster assembly factor 2, cytosolic)
- PPBP (pro-platelet basic protein)
- PRUNE1 (prune exopolyphosphatase 1)
- PSME2 (proteasome activator subunit 2)
- PTPN21 (protein tyrosine phosphatase non-receptor type 21)
- PTPRC (protein tyrosine phosphatase receptor type C)
- RAB31 (RAB31, member RAS oncogene family)
- SLC14A2 (solute carrier family 14 member 2)
- SNCA (synuclein alpha)
- STAT5B (signal transducer and activator of transcription 5B)
- TFDP1 (transcription factor Dp-1)
- TM4SF1 (transmembrane 4 L six family member 1)
- TRAM2 (translocation associated membrane protein 2)
- WASF3 (WASP family member 3)
- ZBTB3 (zinc finger and BTB domain containing 3)
- ZC2HC1C (zinc finger C2HC-type containing 1C)
